GSE235390 4 V 2 LURBINECTEDIN HUMAN
Homo sapiens, Enrichr library RummaGEO DrugPerturbations 2025

Study: GSE235390
Set type: genes differentially expressed after treatment with a drug or compound
Resource: https://rummageo.com/

Up-regulated or higher (321):
ABCD4, ACADVL, ACP5, ADAM8, ADM, ADPGK, AGA, AGER, AHCYL1, AK1, AKR7L, ALAD, ALDH9A1, ANAPC16, ANXA2, AP1G2, APLP2, APP, ARC, ATP1B3, ATP5IF1, ATP5MJ, B2M, B4GAT1, BACE1,
BBS1, BRICD5, BRK1, BTN3A2, C11orf96, C12orf57, C14orf132, C20orf204, C22orf15, C3orf18, CALCOCO2, CBLN3, CCDC106, CCDC163, CCDC57, CD300LF, CD99, CDHR5, CENPH, CENPS-CORT, CERS2, CES4A, CFDP1, CHCHD2, CHCHD7,
CHMP4B, CIMIP2A, CLDN7, CLEC12A, CLNS1A, CNTN3, COPZ2, COX14, COX6A1, COX7A2L, CPNE1, CR2, CREG1, CRYL1, CSKMT, CST3, CTXND1, CXCL2, CYB5D2, DCTN2, DDIT4, DDTL, DIPK1B, DLX2, DNAH12,
DNAJC4, DNASE2, DPEP2, DYNLT1, EDF1, EEF1A1, EFNB2, EGFL7, EIF2D, EIF3H, EIF3L, EMC7, ERAP1, F2RL3, FAM222A, FAM43A, FBXO44, FIS1, FOS, FOSB, GABBR1, GADD45A, GADD45B, GADD45G, GCHFR,
GDE1, GGT7, GHR, GLYAT, GMPR2, GP6, GPT2, GSDMB, GSTK1, H2AC11, H2AC21, H2AX, H2AZ1, H2BC14, H2BC26, H2BC4, H2BC9, H3C7, H4C15, HACD4, HADHB, HDAC8, HEMK1, HEXA, HIBADH,
HMGB2, HMGCL, HMGN1, HTATIP2, ICMT, ID1, IDH1, IER2, IER5L, IFITM3, IRF7, JSRP1, JUN, KAT2A, KIAA0319L, KIAA1191, KLB, KLF2, KLF4, LAMTOR2, LAPTM4A, LAPTM5, LARS1, LGALS1, LILRB1,
LMAN2L, LOC102724023, LOC102724560, LTA4H, MAFA, MAMDC4, MAN2A2, MAN2B1, MAN2B2, MARS1, MBTPS1, MFAP5, MGST1, MGST3, MICOS10, MMP9, MPZL2, MRPS33, MSX1, MT1A, MTLN, MYL5, NBDY, NCAPG, NDUFA10,
NDUFA2, NDUFA3, NDUFB1, NDUFS5, NEDD8, NENF, NFE2L3, NICN1, NME2, NOP56, NOXA1, NPPC, NPTN, NRARP, NUP210L, OPN3, OST4, P2RX4, PABIR2, PABPC1, PARP6, PCBD1, PCYOX1, PECAM1, PEPD,
PGAM4, PGF, PGLYRP3, PHGDH, PHLDA2, PHPT1, PIGT, PIGX, PINK1, PLCB2, PLEKHB2, PLK2, PLPPR3, PMAIP1, POLR2I, POLR2L, POP5, PPM1M, PPT1, PRDX5, PTTG1IP, QDPR, QRICH2, RAB26, RASA4B,
RASD1, RASL11A, RBFOX3, REEP5, RETSAT, REXO2, RGS16, RHOB, RHOV, RND1, RNF130, RPL10A, RPL12, RPL14, RPL22L1, RPL23A, RPL27A, RPL3, RPL30, RPL32, RPL37, RPL37A, RPL41, RPS10, RPS11,
RPS12, RPS15A, RPS17, RPS18, RPS20, RPS8, RPS9, RRAD, RSRP1, RSU1, RTN2, SDHAF4, SEC14L3, SELENOF, SELENOH, SERINC3, SFT2D3, SFTPA2, SHMT2, SLC25A21, SLC35B2, SLC41A3, SNAI1, SNX32, SOCS1,
SOD1, SPARC, SPDYE3, SPIDR, SPPL2A, SSU72, ST13, STK25, STOM, SULT1C4, TEX22, TEX54, TGOLN2, THNSL2, TLCD2, TLE5, TMA7, TMBIM1, TMBIM6, TMED4, TMEM107, TMEM116, TMEM254, TMEM54, TMEM9,
TNF, TOMM6, TPCN1, TPK1, TPTEP2-CSNK1E, TSPOAP1, TULP2, TXNDC12, UBB, UBE2E1, UCKL1, UNG, UQCR10, UQCRQ, VKORC1, VPS45, VSIG10, VTI1B, WARS1, XPNPEP2, YJEFN3

Down-regulated or lower (1739):
MED27, AGO2, SFPQ, ARID2, FAM167A, GRWD1, AASDH, POM121C, WDR5B, ZSCAN21, ZBTB7A, ARHGEF3, PLPP6, CARD6, SLC8A2, RGPD1, METTL13, GPR3, STK17A, TOP3A, PIP4K2A, LRRC37B, IBA57, EHD4, TOE1,
CDC42EP2, MAD2L1BP, BEND5, PHF21A, CCDC174, PHF12, RDH13, ZNF394, PHF20, DDX47, GIMAP7, WDR33, RCAN3, CDK12, BEND3, TRIM4, MARS2, RTL6, ZNF341, IREB2, DUSP6, ARF6, MMAB, PFKFB3, KDM8,
SMAD7, FBXO45, CSNK2A2, POGK, MED22, JPT2, IRF2BP2, ZNF324, RLF, STRN3, PI4K2A, KMT5B, TRIM24, ERCC6, SNIP1, MED14, ZFP64, RYBP, PRRC1, PHC2, PATL1, TNFRSF10A, MOGAT2, MAML3, BMS1,
MED13, AHR, PPP1R3B, SNAP47, MSH6, HEATR6, METTL2A, LDLR, KIAA1958, FOXN3, NFYC, USP7, KLHL20, EXOSC9, RAP1GAP2, CACUL1, VTA1, EXOSC10, DSCAM, PPP1R37, TSPYL5, TGIF2, EEPD1, CLN8, BANP,
RAMAC, CDK13, CDYL2, RNMT, TNIP2, GTF3C5, TNKS, LCMT2, ABL1, SLC25A32, CRTC3, B3GNT5, ZXDB, HEG1, DDX42, ZKSCAN2, MIDEAS, RNF115, UGCG, UBE2D2, ZC3H4, DUOXA1, NACC1, CCDC97, WWP2,
SEC23IP, MRPL44, XKR8, RAB14, ZNF76, CEBPG, AP4B1, TUBGCP3, UVRAG, CAMKK1, FBXL19, SNRNP40, RUNDC1, ZEB2, PITPNB, METTL14, LARP4B, CDKL5, RBM12, WBP1L, SRSF3, MCMBP, PAG1, PTPN9, CCNK,
ELL, USP42, PTBP3, RNF34, TULP3, NCK1, RUBCN, BCAR1, ZNF335, TRIM26, POLR3D, TTC4, NSUN3, SSH2, RSBN1, TP73, NHLRC1, CDPF1, MRPS5, SENP1, RFWD3, USP30, GTF2IRD1, WDR91, PARS2,
GMEB1, NPAT, ARID1A, METRNL, STK35, TFEB, POLR3E, MBD1, CHERP, CBL, FOXN2, UTP15, HELZ, STX11, KLF3, ZFAT, KMT2E, DOK1, SH2B3, FOXK1, NAV1, SFMBT1, BRIX1, MALSU1, KIF13A,
PTPN6, ZNF746, RNF168, PDE4DIP, TP53BP2, NGDN, FADD, DOLK, CXorf38, TMCC3, CSNK1G1, PABIR1, CFAP45, SKI, BORCS5, ZNF776, PYM1, HAPSTR1, SIAH2, SEC14L1, SURF6, MARCHF1, RELA, ISG20L2, BUD13,
RAPGEF1, ITGB8, SIPA1L2, RBM14-RBM4, RNF138, ZNF813, TIMM23, ZMYND8, RBM4B, LTV1, CTBP2, EED, TANK, ZNF839, MLXIPL, EPC2, HMOX1, WAPL, RNASE3, RAB11FIP1, USP38, FAF2, THRAP3, HECA, ALDH1B1,
HIVEP2, CENPT, TFCP2, AXIN2, CDC42SE1, PRDM11, NUP37, FBXO10, MAPK14, EXOSC4, STK24, BCL2L1, FICD, CIAO3, PIAS1, ZNF212, NUAK2, PRDM2, NAA80, CNOT11, MRPL45, PPP1R8, ELP2, USP51, CASP8,
JOSD1, RPF1, TGIF1, RNF122, PARG, PALB2, XPO6, INTS12, OPA3, DUSP4, TMEM39A, ZNF777, PDS5B, REPS1, VPS72, ARHGEF5, ARHGAP25, HNRNPDL, MIER2, TLK1, OTUD4, TBX21, OSER1, PPP2R2A, BICRAL,
TMEM186, SMG8, SRSF5, PDE1C, RPUSD4, TXNDC11, DDX28, PRPF3, ZNF317, MIURF, RNF25, ZNF691, TERF2, TMEM69, TAOK2, TSR1, TP53INP2, REXO1, KDM1A, SNAPC4, TSC22D2, RNF113A, NRDE2, SETD5, BRF1,
NDUFV3, BRAF, EYA3, HGS, ARHGAP35, LIN9, RRP36, SRC, GNL2, VIPAS39, ZNF672, DDX6, ELF2, ERBIN, TAMM41, SH3RF3, DNAJC5, CREBBP, RBMXL1, ZNF319, JMJD4, DCLRE1B, CDK14, MEPCE, PRDM1,
ITPKB, KLHL36, NOM1, PLEKHM1, ZNF473, LIN37, HLX, BRD3, ATF7IP, PRKRIP1, RTF1, TACO1, BTBD9, DLGAP4, GPATCH1, RIN2, ZBTB4, NPR2, RBM15B, HIVEP1, MAML2, NCKAP5L, CPTP, CYTIP, ARHGEF18,
ATG4C, SMNDC1, KAT14, NIF3L1, GTF2B, ELOF1, AMBRA1, NOTCH2, NUP153, ABHD13, PCIF1, MANBAL, BAK1, TLE3, IL16, RNF2, DYRK1B, ARID5A, NRBF2, SGO1, GOLPH3, RRP8, CEBPZ, ARMC5, NAA15,
DAPK3, SSTR2, HERPUD2, FAM124A, ANKLE2, MRTFB, CDC25A, TIMM22, DHX57, ZC3H18, CHAMP1, JDP2, CDYL, BCAR3, TNFAIP8, RBM5, MGAT5B, PRCC, FAM120B, COMMD5, MBIP, GCC1, PHAF1, WDR36, SRRM1,
FGD3, EDC3, MIA3, DYRK2, MACIR, RIMOC1, RNF185, UTP6, NFRKB, ZC3H13, EP300, DAND5, CNOT8, RPUSD2, TRIM27, MOB3B, ASB8, CRKL, GPR157, CD83, ARK2N, RNF114, SNX33, YTHDC1, KCTD10,
LUZP1, COX10, BRPF3, ST3GAL1, PHLPP1, LRRFIP2, TRAFD1, ABCF3, ZNF622, PAK4, RBM47, DNAJC14, RAB12, IST1, GIMAP6, ADPRH, SRSF4, BTBD10, CDC50B, PPIL4, UBE2J2, FAM219A, RFTN1, WDR43, MTCL2,
SBNO2, IP6K1, PMM2, CFAP298, MRPS31, SLC25A28, PICALM, OGFOD1, VCF1, ZNF775, MOCS3, CDK5RAP1, MBD4, KLHL21, TRAF6, TADA2B, NFKBIL1, MED9, LRRC42, NDEL1, SEMA6B, UCK2, STAM, MEAK7, NFKBIE,
ITPRIP, AFG3L2, FBXO28, BYSL, PELO, MEF2D, GIGYF2, ELP3, COIL, ZNF436, AKAP8, TFG, ARHGEF7, ZC3H12C, GPR65, RARA, ARHGAP27, SHQ1, DEDD2, CDCA8, DTX3L, NRROS, INAFM2, SQLE, SAFB,
PTEN, EHMT1, SPTLC2, SETX, ZNF92, POLR3C, UBTF, PITPNM2, FLII, ZNF407, SPATA13, NUP85, EFNA4, GIMAP4, WDR70, ZNF609, PSMD11, URGCP, USP36, ZNF516, POLR2B, ITPKC, UTP20, TRAF3, TXNRD1,
TDG, TNRC6B, SERPINB8, THAP7, RELT, SART3, RANBP9, ALS2, EIF2AK3, ICE1, LIN54, TNFRSF1A, TCF20, BMF, RBM23, SLC38A2, MRPS30, NSD1, ZNF318, FBXL12, SPRED2, DPF2, CRCP, NFKB1, NUP155,
ZBTB24, KCTD21, MARK2, SPTY2D1, RBSN, SAP30BP, ARHGAP31, PDCD2L, TNFAIP1, TANC2, GPBP1L1, ABL2, RIN3, ILKAP, LRIG2, MAP3K1, TJAP1, RNF4, EML4, CIPC, TIGD6, CXXC5, PUM3, GPR176, MCM9,
ETS1, ZCCHC2, FEM1B, CKAP5, SBNO1, LMBR1L, KIAA0232, MGAT4C, TBP, NIPBL, MTMR9, DDX59, SPRY2, CHD6, UTP25, WHAMM, SFR1, NFKBID, ZBTB2, PPM1H, SFMBT2, WAC, PSMG1, COPS3, CCDC137,
NUFIP1, FBXO31, ANKRD17, BAG3, PHETA2, AMMECR1L, RPRD1B, CTDP1, MKRN2, KDM5A, NFATC1, AP5S1, TOX4, PUS3, BRIP1, NOC3L, USP32, ZFHX2, FOXK2, ZNF557, ELK4, SIPA1L3, CYRIA, UBR2, TRAF1,
ASTE1, ZNF134, POLR3F, RPP14, KDM4A, TTC5, PNRC1, IGHMBP2, FAM53B, DGCR8, GMPS, RANBP10, RREB1, TMEM201, MITF, BORCS6, SCAF4, ATOSB, SMCR8, SLC16A6, SPOP, RLIM, SENP2, BAHD1, ZBTB5,
TAF3, RASAL2, PRPF4, GJB5, B4GALT5, UBA2, NT5C1A, ZNF628, RCL1, PLEKHO1, LORICRIN, IKBKB, NCOA6, NELFA, KLF11, SNW1, CANT1, CLSTN1, TMED7-TICAM2, KLF12, PUS7, OTUB2, GGA3, SPPL3, GEMIN5,
IL6R, KLF9, REST, CSNK1A1, RAB40C, NFYA, CDC42EP4, STARD8, SRRD, GON4L, SLC19A1, KAT6B, IL17RA, TTI2, PRR12, GID8, AREL1, JAKMIP2, CYB561D1, ATRIP, PLCL2, EIF3A, RBM15, PLAGL2, INIP,
URB2, CNOT4, MAFK, TNFSF14, ING3, CLK3, XBP1, SMURF1, RABGEF1, SIK2, TXNL4B, KAT6A, EXO5, ZNF146, RDH14, OSBP, GATAD2A, JADE2, ZCCHC14, SRSF1, DCAF16, ZRANB1, KSR2, FUT4, C8orf76,
RAB7B, TP53RK, SIN3A, TRIM62, SHC1, BCL7B, NSUN4, IL4R, SEC24B, RNF126, FAM193A, PDE12, MAP2K3, ETV6, TBC1D14, ADNP, CGGBP1, KLHL18, GOLGA8B, CRNKL1, POC5, NOL11, STAT5A, C1orf198, MRPL41,
TIGD5, ETV3, DCAF4, SOS2, RUSC2, YTHDF1, HNRNPF, APPBP2, RAB20, CASP7, BCL10, DDX27, NDST2, FRG1, HS3ST3A1, UNK, KDM4B, E2F3, PHF2, CIMAP1C, UBN1, USP22, ZNF34, PIP5K1A, MYCL,
PXDC1, C19orf47, OTULIN, CPB2, KLF16, DKC1, GREB1, DYNC1H1, TRIM13, ZBED4, IRF2BPL, SETD2, ZC3H10, MAU2, NUP98, IRAK2, YARS2, MAP3K14, N4BP1, PHACTR4, TNFAIP3, OGA, ARID3B, ARHGEF10L, SLC10A7,
ZNF747, ZNF281, ZFP91, TBC1D20, TRIM3, GPR68, TADA1, TTF1, GGNBP2, TMEM86A, GOSR2, IFNLR1, MPHOSPH10, PDE10A, ZNF124, LCP2, RBM33, NIFK, TMEM185B, ZC3HC1, RNF144B, C6orf47, INCENP, DBR1, RAB21,
TTI1, TSHZ3, MAP2K7, BHLHE41, RMC1, SGMS1, PAK1IP1, ATXN2, GNA13, MTHFSD, NHSL1, JAGN1, TLE4, ADNP2, UBE2R2, ACTRT3, GTF2E1, SUV39H1, TBC1D10B, TENT4A, ERCC4, CCR1, C1QL1, ZSCAN25, ZFP36L2,
RNF139, PDE4D, LONRF1, POLR3B, BTBD7, HOMEZ, EXT1, TLNRD1, TOP3B, THNSL1, MAP7D1, BICRA, WNT9B, CREB5, FZD5, PARP2, DHX35, UBIAD1, KIAA0513, MYC, VIRMA, ZNF778, DDIT3, AURKA, BAG4,
CCNT1, SPATA2, AP1G1, INTS7, DUSP8, PHRF1, STK10, SH3GL1, LPAR5, KANSL2, RPRD2, CALHM2, CPSF7, ZNF133, SEH1L, HPS6, MON1B, RABIF, BAZ1A, NMI, GNE, LRIF1, RRP1B, HDAC4, USP3,
ATP5MF-PTCD1, SLC35D1, ALKBH4, CDC42SE2, C16orf54, DHX8, CNOT2, JARID2, TLR6, PRAG1, FAM78A, CNOT6, SYNRG, MRPS18A, IRS2, WASF2, SGF29, RNF38, NFE2L2, IRF2BP1, NOB1, NRF1, IWS1, SUPT20H, CHD7,
HSD17B7, MLLT1, MIMS1, ZNF792, TRIM35, KDM2B, RNF111, COA7, SUSD6, VPS18, NOL10, ASF1A, TRAPPC10, PAFAH1B1, WDR26, STARD13, ESS2, SH3BP5L, PRKAG2, CDK7, RASSF3, POLR3A, UBE2G1, DCP1A, FSAF1,
HBP1, IRGQ, IRF2, TMEM268, LIMK2, ARHGAP30, RAP2B, ATXN1, CCDC120, PPP4R3A, CABLES1, IRF5, KDM6A, ANKRD50, TRIM38, GAPVD1, TAF5L, THAP11, GRAP, CARD16, SH3PXD2B, POLD3, ASXL1, VAPB, LRIG1,
NDE1, SMN2, PFKFB4, CASS4, CDC34, NR3C1, MNT, WIPF2, LZTS2, KPNA6, ZHX2, ZNF784, SCAF8, GPANK1, CWC22, TSPAN14, TIFA, MMAA, RAB33A, WDR25, GAB2, DHX33, MTMR3, NUDT18, KDM3B,
UBTD2, CHMP7, GSK3B, PYDC1, ZFX, YTHDF2, KIF21B, VEZF1, RASGEF1B, VANGL1, DEDD, EGR2, CCDC59, NUP62, CDKAL1, PPRC1, KHNYN, GIT2, KPNA2, C2orf81, PPP6R3, BCL6, CUL1, NFX1, CLASRP,
PPP1R13B, TINF2, ZNF438, ABRAXAS2, AKIRIN2, HAUS8, ZNF624, ERICH5, SMIM12, SUPV3L1, PLXNA1, ZFYVE1, ZNF805, BOD1, ARHGAP10, PSMD12, SEC22A, PAFAH1B2, SAMTOR, ZSWIM6, AP5B1, FOXO3, MFAP3, DCP1B, PLEKHM3,
CYTH1, GFOD2, FOXJ3, MRPL46, DHX32, ZNF646, ENTPD7, ERC1, SIK3, TBC1D22B, CXCR6, DUS2, FBXO11, SYNJ1, ACBD3, TASL, GCLC, FANCF, ZNF384, PPP1R14C, PGRMC2, HDHD3, SLC20A1, GPN2, DUSP10,
PUM1, CDH5, CNOT10, PWWP2A, MTHFR, DOLPP1, ASB6, LRRC14, ZFHX3, FZR1, UBAP1, RNASE7, BOC, MAPK1IP1L, MAPK7, ZNF526, TRRAP, RTL10, FHIP2A, ARMC7, DAXX, NFATC3, NRBP1, TMEM115, SPATA2L,
ARHGAP9, ACVR2A, MKRN1, ZNF263, AHDC1, MSL2, RBM22, AGFG1, TMEM41A, MCL1, PTPN1, NUDT19, EAPP, MED17, BAZ1B, ZNF142, RNASE12, KAT7, SLC35F6, TNRC18, MAML1, AIMP2, PDPK1, PIGC, RSBN1L,
SWAP70, CLASP1, ZNF362, HIF1AN, ZNF217, CHSY1, ZNF804A, MED8, MAP3K3, ZNF830, IL10RA, PMEPA1, INKA2, MACO1, THEMIS2, LRCH3, LARP1, DDI2, TRAM2, MFHAS1, TRMT44, ARFGAP1, ZBED1, MTMR14, AMMECR1,
CTCF, CTTNBP2NL, MTMR12, BCL11B, LHFPL2, CYTH2, RNF216, ASH2L, ARRB1, BFAR, MAMLD1, ARID3A, PRKCD, YWHAG, DHX34, TJP2, PTPRE, PDE4B, YJU2, OSGIN2, EIF2B4, TIAM1, SYNCRIP, RNASEH1, RBBP5,
DIMT1, HEYL, TRIM11, RBM27, MXD1, ZHX3, NCOA3, SH3TC1, ZSWIM3, RAB42, HMGCR, HCCS, ZNF207, EXOSC2, KANK1, GID4, DNAJB5, TFIP11, WDCP, ZFAND5, SRCAP, SMARCD1, ZNF469, MED13L, BHLHE40,
NOD1, JMJD1C, SPSB1, CRAMP1, ATXN7L3B, NCOA1, ZNF865, OVOL1, ARL4A, ZC3H3, FAM222B, DCAF12, WDR37, SACK1G, ATXN7L1, PLAA, PLEKHF1, GRIN3A, MIEF2, HIRA, SNX30, CNOT6L, ZNRF3, TLR1, KMT2D,
BAG5, TBC1D9, REL, WDR20, KMT2A, ELMO1, FILIP1L, FAM168B, MAP1S, GIMAP8, ZNF629, ZGPAT, UAP1, SRRM5, CDCA4, LSM12, MAX, SIMC1, RERE, PPP3CC, ZNF668, ELF4, ARHGAP26, TMEM51, ZNF584,
CDAN1, GPBP1, KANSL1, FYN, MLXIP, SERPINB2, IPPK, RSPRY1, DFFB, TRIM8, PIAS4, ZNF579, CYTH4, MRTFA, UGT8, CRK, E2F6, C6orf89, ASXL2, NAIF1, DAGLA, ZNF787, RAPGEF2, USP2, IKZF1,
MTERF1, TMEM102, DUSP5, PRKD2, SNRNP35, TRIO, CDC5L, GRAMD1B, GTF3C2, WDR3, ACTR8, SERINC5, WDR81, HMGCS1, PINX1, DCAF1, MOB3C, NOA1, APOL2, TRIP6, PPP1R3D, POLDIP3, HTD2, MVB12B, NEU3,
ARHGEF2, GCLM, ARHGEF11, LRRC41, GNL3, FOXJ2, FBXO42, ZNF71, CWC25, EXOSC3, PIP4P1, RNF169, S1PR2, QTRT2, CUL3, LMTK2, ACVR1, SFSWAP, MRPS17, RIC1, ANKS1A, KNOP1, PPP2CA, KLHL12, ADAT3,
EEF2K, PPCDC, MYO9A, NSMCE3, CCDC127, PARP11, RAB9A, JAG1, HMGXB4, MAK16, SMAD1, RIOX1, JADE1, ZDHHC5, SETDB1, TXLNA, SNX8, SAP130, MUL1, NAA60, INO80, FRMD8, CCDC12, SMAD6, CATSPERZ,
LRRC8C, SGMS2, BIN3, ZNF304, IFI16, PHF14, PATZ1, DUSP16, TEF, TRIM39, GMPPB, ZBTB3, PPARD, FBXL3, EMSY, FBXL18, TET3, PPP3R1, GINS3, MAEA, CHD8, ZBTB22, GPAT4, UMPS, BLOC1S3,
ZNF16, CENPC, ARHGAP6, PIGU, RASGRP1, SMAD4, HSD17B1, ZMIZ1, CCR5, ZNF414, SLC66A1, PPAN-P2RY11, SETD1A, KDM5B, FAM53C, PPM1D, PI4KB, DTX2, TYW1, DTX4, EGLN2, BRD1, KIF1B, SNX20, BET1L,
SPPL2A, U2AF1, RCSD1, TOR4A, SWSAP1, SLX4, NCOA5, PTRH2, SOCS4, CSTF2T, TBC1D25, CSRNP1, DIDO1, ARHGAP24, TAMALIN, POM121, UBE3A, DDX50, ZBTB21, FHIP1B, FOSL2, NLRC4, KNSTRN, STK40, ZNF174,
STARD7, NEDD9, C5orf22, RSRC2, TBC1D10A, SEPSECS, CCRL2, PRDM4, BRD4, EIF4ENIF1, HERPUD1, DNAJA2, CBLL1, KAT5, PROSER1, AKAP13, ARID1B, TOMM70, RBBP6, UTP11, KIAA0040, TRIM16, PRKCH, PPARG, AK8,
CCDC43, DOCK4, PPP4R2, POU2F1, ATF7, CAMSAP1, ZFAND3, SERTAD2, PHETA1, BBS12, PHF13, FOXP1, MCPH1, DDX20, KIF13B, UBP1, SIRAL2, CHST15, WDR5, SNX18, PURB, ATG16L1, VPS37B, CHST10, GOSR1,
APEX2, NKRF, PDCL, DNMBP, ZNF697, FASLG, ZNF398, LANCL2, ATXN1L, MFSD2A, TRMT10C, GTF3C4, SUFU, PLEKHA2, PAPOLG, AVL9, RETREG3, MRPS27, GIMAP5, CFAP184, PRUNE1, PPP2R5E, CSTF1, CHAF1A, TGFBRAP1,
ZNFX1, PLEKHO2, PTGER4, BRD8, RALGDS, GEMIN4, EIF1AD, KCNK13, CDV3, WEE1, ZBTB17, IL21R, ZNF410, KIF26B, PKNOX1, FBXL14, CNOT9, NSUN2, ARID5B, LPAR1, METTL16, PHF23, RIOK1, UBE2O, KMT5A,
TRIM68, VCPIP1, ZBTB45, CDK17, GTPBP4, RUNX3, ZNF627, ZNF136, MTMR4, RAPH1, POLR1B, KCNE3, ZBTB33, IP6K2, OASL, GMEB2, PIK3R5, CNOT3, SGK1, TICAM1, USP27X, SLC25A37, ARL8A, LEMD3, TIMM9,
PLEKHF2, CCNF, SLFN5, VAV2, ZNF282, FDXACB1, MB21D2, VMA12, TRIM65, CSNK1D, RIPK2, KATNA1, UBOX5, P2RY2, TRAF3IP2, UBASH3B, TMEM11, RAB35, ITPRIPL2, CCDC9, RBM28, KDM3A, MSANTD4, SNRK, PWP1,
TMEM132E, ZDHHC7, ATP2B1, TBC1D30, SRP68, TTPAL, ZFPM1, FRMD4B, RCOR1, ZNF18, MED26, DEPDC5, DDIT4L, SASH3, FARS2, RFX1, DUSP11, AXIN1, QRICH1, DAPK1, ZCCHC8, BMAL1, ABHD17B, THAP8, ATXN7L2,
RAB43, STRIP1, MRFAP1L1, FBXO33, MOB2, CBFA2T2, IFT70B, EAF1, BNIP1, SETD1B, DYRK1A, CASD1, TLK2, CKAP2, TOPBP1, ZSWIM8, OXSR1, IRF9, RAB11FIP2, FBXO34, HPDL, CEBPB, UTP3, SLC35C1, THAP1,
KLF13, MAP3K4, ZNF324B, TNPO3, HARBI1, ANKRD27, TYW2, SLC25A44, CSF1, KLHL26, DOT1L, QRSL1, G2E3, RASA3, CENPI, KBTBD2, EIF4E2, CSK, MARK3, NAB2, TRANK1, TOPORS, BCL11A, FIP1L1, MYT1,
ZNF496, PLEKHM2, FBXW7, SMAD5, RIN1, FMN1, OTUD1, ANKHD1, MTPAP, ALKBH1, DDX10, CREB3L2, WDR82, ZNF687, SOX13, DNAJC16, ZNHIT6, AKT3, KEAP1, INTS15, MOB3A, G3BP1, DTNBP1, LYL1, ZNF710,
NOD2, POLM, KLHL42, RRS1, SLAIN2, TNIK, C5AR1, LSG1, C8orf58, VPS33B, MRPS9, PISD, AVPI1, CLPX, TTLL4, DLG5, SH2D1B, FASTKD5, SPTAN1, LRRC47, CCDC71, FAM110A, HIVEP3, ZNF274, TRIM32,
POLR2D, RPP38, ECD, DNTTIP2, STX6, CRY2, RELB, BRF2, FBXO21, MKRN3, FKBPL, ADO, MTF2, GPATCH3
